Organism: Homo sapiens
Source: Enrichr library L1000 Kinase and GPCR Perturbations
Set type: genes differentially expressed after knockdown, knockout, mutation or overexpression of the named gene
Resource: https://clue.io/

Up-regulated or higher (300):
ABHD6, ACKR2, ACTB, ACTL7A, ADAM20, ADAMTS13, ADD2, ADGRL3, AKAP4, ALAS1, ALDH7A1, ALPK1, ALX4, ANAPC2, ARHGAP10, ARHGAP25, ARL4C, ARR3, ART1, ASB7, ASMT, ATP10A, ATP1A2, AVPI1, AVPR2,
BEGAIN, BEX4, BPHL, C2CD3, C8ORF60, CADM3, CCDC177, CD44, CDKL3, CDX4, CFAP410, CHEK2, CHRM2, CHRNE, CLDN11, COQ7, CORT, CPN2, CRB1, CYP26B1, CYP2A6, DDR1-DT, DDX4, DECR2, DIPK2B,
DNAJA2, DNAJA3, DNASE1, DOK3, DRD5, DROSHA, DTNB, DTX3, DUX4L8, ECH1, EFCAB14, EFR3B, EMC2, ENTPD5, EPM2A, ERC2-IT1, ERN1, ESRRB, EXOC7, FAM3A, FASTKD3, FBN2, FBXO11, FEV, FKBP1B,
FLJ42627, FMNL1, FN3K, FRMPD1, FXYD7, GABRD, GART, GBX1, GDPD2, GFOD2, GFRA1, GGTLC2, GK, GLP1R, GNAQ, GNAT2, GNG13, GP9, GPR21, GPR4, GRIP1, GRM3, GRM4, GTPBP1, HAAO,
HAP1, HBE1, HLA-DOA, HLA-DRB4, HMGN5, HMOX2, HOXA3, HRG, HRH4, HSD17B3, HTR1A, IFNA4, IFNA6, IFT38, IL1A, INSL6, INTS3, ITGB2, ITIH4, KANSL3, KCNB2, KCNH1, KCNJ14, KCNJ9, KIF5C,
KIR2DL2, KIR2DL4, KIR2DS3, KIR3DL1, KIR3DX1, KLHL1, KLHL35, KLK15, KLRD1, LCT, LDAH, LOC100131510, LOC80054, LOXL1, LPAR2, LRRC3, LY6G6E, MAL, MAML1, MCM3AP, MCM4, MEP1A, MPP2, MS4A5, MTHFR,
MTMR10, MTMR3, MUC5AC, MUS81, MYL6, MYO1F, MYO3A, MYO9B, MYRF, NBEAL2, NBR2, NCAPH2, NDST4, NLGN3, NR5A2, NUCB1, NUDC, NUP188, NXT2, OASL, OGT, OR12D3, OR7C1, OVOL2, PAPOLB,
PAX1, PCDHA5, PHAF1, PHF7, PI4K2A, PIK3R5, PLA2G4A, PLAC4, PLCB2, PLP1, PPL, PPP1R37, PPP1R7, PQBP1, PRDM11, PRKACB, PRKACG, PRM1, PROZ, PRRG3, PSG3, PSG7, PSMB2, PSMC3IP, PTGES3,
PTH, PYCARD, PYGL, RAD52, RARG, RARRES2, RARS1, RBM10, RCL1, RDH8, RDX, REG1CP, RFX1, RIN3, RLBP1, RNF126P1, RNPS1, RTF1, RUFY1, S100PBP, S1PR5, SAG, SEPTIN6, SFI1, SH3GL3,
SIAH1, SIM1, SLC25A14, SLC39A6, SLC49A3, SLC4A5, SLC50A1, SLC6A11, SLC6A7, SLC7A4, SLIT3, SMC6, SMG6, SMIM7, SMUG1, SNF8, SORBS3, SPIN2A, SPN, SRGAP3, ST3GAL4, ST6GALNAC2, STRADA, STUB1, SUGP1,
TACR1, TAF1, TAF7L, TAPT1, TAS2R3, TBPL1, TBX10, TBX6, TEFM, TFR2, THOC5, TIAM2, TIMELESS, TMEM143, TMEM165, TMPRSS15, TMSB4Y, TNR, TRBV10-2, TREM2, TREML2, TSSK2, TTC38, TUB, TUBA8,
UBA1, UBA6, UBE2L6, UBXN2B, ULBP1, ULK4, UTY, VENTX, VWA7, WIF1, WNT8B, WRNIP1, WSCD2, XCR1, XRCC2, ZFHX2, ZFR2, ZNF154, ZNF324B, ZNF576, ZNRF4, ZSCAN2, ZSCAN32, ZWILCH, ZXDC

Down-regulated or lower (300):
AAGAB, ABCA11P, ABI2, ACLY, ACOXL, ACTG1, ADAM19, ADAP1, ADPRM, ADRA2A, AFTPH, AGFG1, AIMP2, ANP32CP, ANP32E, ANXA11, ANXA7, ARMCX4, ARSB, ARSD, ART3, ASB4, ATF7IP, ATP2B4, AVL9,
BAIAP2L2, BAZ1A, BAZ2B, BCOR, BMPR2, BPESC1, BTC, C1orf159, CAMK2G, CATR1, CCDC144A, CCDC40, CCT8L2, CDC42BPA, CDH15, CDIPT, CDKN2A, CDY1, CEMIP2, CENPN, CLCA3P, CLDN4, CNKSR1, CNKSR2, CNTN6,
COG2, COL13A1, COX8A, CRH, CTF1, CYP2U1, DDX24, DDX56, DECR1, DENND5B, DGKG, DLEU2, DNM2, DNTTIP2, DPP4, DRD4, DUSP12, DUSP3, E2F5, EFCAB11, EIF2AK1, ELOA2, ELOVL1, ENOSF1, ENTPD1,
EPN2, ESD, EXOC6B, EXTL1, FAM120A, FAM224A, FAT1, FMO6P, FOLR1, FOXC2, FXR2, GCM2, GIPC1, GLB1, GLRA3, GNPTAB, GNS, GPA33, GPR85, GTF2A2, H4C6, H4C7, HDGF, HIC1, HKDC1,
HMGB1, HOXB8, HSPA8, ICAM3, IDI2-AS1, IFNA1, IFNA8, IL12B, IL13, IL4, IMPG1, INTS15, IST1, JAK3, KCNC4, KDM4C, KIF1C, KIF24, KNL1, KRTAP9-9, LARGE1, LASP1, LGALS3BP, LIF, LIMD1,
LIN7B, LINC00837, LOC100127886, LOC100130354, LOC100507164, LOC1720, LY6D, LZTR1, MAK, MBL1P, MBNL1, MCM6, MED8, MGAM, MGC13053, MIA2, MICAL3, MLEC, MLH3, MRPS2, MRPS27, MRPS34, MTDH, MVP, MYEF2,
MYO7B, MYT1L, N4BP2L1, NAA15, NAP1L1, NIN, NPAS1, NPAT, NPLOC4, NPVF, NRDC, NUP107, OGG1, OR11A1, OR1A1, OR1E1, OR7E87P, OTUD4, PAPOLG, PAQR5, PATJ, PAWR, PCDHA6, PCDHB11, PCDHB17P,
PCDHGA11, PCDHGB6, PDC, PDE6H, PDK4, PGRMC1, PIAS3, PLCD1, PLCG1, PMS2P2, PNPLA6, POLR1F, POP7, PPARA, PPARD, PPIA, PPP1R11, PPP1R8, PRKAA2, PRKRA, PTPRF, PTPRS, PUF60, PUM1, PVR,
PYGB, RABIF, RAC1, RAG2, RARS2, RBL1, RBM14, RBM17, REC8, RECQL4, RFPL1, RFPL3S, RNF32, RPE65, RPL27, RPL30, RPL7, RPN2, RPS24, RPS27A, RPS3, RPS4X, RRP15, SAA3P, SCARB1,
SCO2, SEC24C, SEL1L, SEMA7A, SERGEF, SETX, SH3GL1, SHPK, SIGLEC8, SLC15A2, SLC25A21, SLC25A30, SLC26A1, SLC2A1, SLC2A4, SLC5A12, SLC9A5, SMPD1, SOX4, SPEN, SPICE1, SRP54, SSTR5, STAMBPL1, STAT2,
STMN1, SULT4A1, SUV39H2, SYNRG, TEAD4, TECTA, TEF, TEX10, TEX12, TFG, THOC2, TIGD6, TIMM17A, TLCD3A, TMCO1, TMEM11, TNMD, TNNI3K, TP53AIP1, TPT1, TRAPPC3, TRGV5, TRMT44, TSPAN2, TTC21B,
TUBA1A, TUT1, TYMS, UBOX5, UBR4, UEVLD, UGGT1, ULK2, USP53, VAPA, VENTXP1, VHL, VPS51, ZFP64, ZMIZ2, ZMYM5, ZNF3, ZNF355P, ZNF358, ZNF41, ZNF674, ZNF771, ZNF80, ZNF81, ZPR1P1

Gene list: STRADB knockdown 96h HEPG2
